Organism: Homo sapiens
Source: CM4AI KOLF21J CRISPRi Gene Perturbation Atlas, Harmonizome

Up-regulated genes (249):
ABCA8, ABCC11, ABHD15, ABTB1, ACE, ACE2, ACO2, ADAM8, ADIRF, ADRA1D, AGAP2, AGR2, AKR1C2, ALG5, AMD1, AMN, ANKRD31, ANTKMT, ANXA10, AP5S1, APOC4, ARAP3, ARHGAP22, ASS1, BCAS1,
BDKRB2, BTBD16, C19orf67, C20orf202, C2CD4B, C3orf22, CAPN14, CAPS, CATIP, CCR9, CCT6A, CD160, CD1D, CD274, CD8B, CDH17, CEMP1, CES4A, CFAP251, CFAP61, CFAP92, CHCT1, CHIT1, CHRM1, CHRNA10,
CHRNA6, CIPC, CKM, CLEC4D, CLIP4, CMTM2, COL1A1, COMTD1, COP1, CRELD1, CSGALNACT1, CSMD3, CX3CL1, CXCL2, CYP2F1, CYP4F22, DAPL1, DBH, DDTL, DDX43, DERPC, DHRS9, DKK1, DNAAF19, DNAH1,
DNAJB13, DPP7, DPY30, DRC1, DRC7, DTX3, DUOXA1, EBLN1, EFCAB9, ELOA2, EPO, ERICH4, ERVV-2, EXTL1, FBXL8, FBXO34, FCMR, FGF20, FNDC11, FNDC8, FURIN, FUT4, FXYD2, GALR3, GATA6,
GGT5, GIPR, GLUD2, GPR150, GPR22, GREM2, GZMM, HBA1, HEMGN, HHATL, HSD11B1, ICAM5, IL31RA, IMPG2, INSRR, INTS13, IQGAP3, IRF5, IRX4, ITIH2, IZUMO3, KCNIP2, KIAA2012, KLK11, KLK5,
KLRF1, KRTAP13-4, LANCL3, LGALS4, LOC124902694, LRRC61, LRRC73, LRRC74B, LRRFIP2, LY96, LYL1, MAB21L1, MADCAM1, MARCHF9, MARCOL, MCHR1, MDFIC2, MEGF10-DT, MESP2, MFGE8, MMP1, MMP20, MPHOSPH9, MRPL43, MSX1,
MTF2, MUC20, MUC22, MYBPC1, NAP1L2, NAPB, NLGN4X, NMU, NOL11, NPIPB8, NTRK1, NUDCD2, NUDT15, NUDT18, NXNL2, NXPH3, OR10A3, OR13A1, OR1L6, OR1R1, OR2I1, OR7A17, P2RX1, PABPN1, PALMD,
PCDHA1, PDZD9, PECAM1, PFKFB1, PHF24, PHOSPHO1, PLA2G2C, PLAAT4, PLAC8, PLCD4, PMM1, POU4F1, PPIP5K1, PPP1R2C, PRAP1, PRG4, PRR20G, PSMA8, RAD51AP2, RBM17, REELD1, REP15, RGCC, RGPD4, S100B,
SDS, SEL1L2, SEMA4A, SF3A2, SIGLEC9, SLC16A6, SLC2A9, SLC38A3, SLC6A20, SLC75A1, SLC7A1, SLC9A2, SMARCAL1, SP100, SPATA31H1, SPNS3, SPRR2A, SRGN, STING1, STMN4, STYXL2, SULT1C3, SVEP1, SVOP, SYCE3,
SYDE2, TAL2, TAMALIN, TDRD10, TECR, TEKT5, TEX38, TGM2, TIGD3, TMCO2, TMEM236, TMEM238L, TMEM271, TRAPPC5, TRPA1, UEVLD, UGDH, UNC79, XKR9, ZBTB37, ZBTB42, ZMYND12, ZNF507, ZNF804B

Silenced gene: TNIK
